Organism: Homo sapiens
Source: Harmonizome dataset Tahoe Therapeutics Tahoe 100M Perturbation Atlas
Set type: drug perturbation
Association: gene-drug perturbation associations by differential expression of gene following drug perturbation
Measurement: gene expression by RNA-seq

Increased expression (100):
FN1, AKAP12, IGFBP3, HSP90AB1, PLEC, EEF2, MSN, FLNA, FNDC3B, PABPC1, ERO1A, LOC112694756, TPM3, CLIP4, SRRM2, IGF2BP2, KTN1, MYH9, CTNNA1, RTN4, SERPINA3, PTPN12, PHLDA1, RPL3, CHD1,
VEGFA, RBPJ, CD109, LINGO2, SPAG9, HSPA8, AKT3, WDR45B, EIF4H, HDAC9, HUWE1, MCL1, GOLGB1, PRRC2A, SOX10, RNF145, ARRDC3, PRKAR1A, ZMIZ1, SREBF2, KMT2E, NOTCH2, CABIN1, ADAM17, POTEF,
TIMP2, IGFN1, DIAPH1, ABTB2, HNRNPA1, NDRG1, EP300, AFDN, PDIA3, HELZ, SYNE2, LGALS3BP, UBA6, PCBP2, JMJD1C, CSDE1, CLINT1, BNIP3L, HPCAL1, SET, ATXN2, FMNL2, BHLHE40, CCNL1, SMAD3,
COPA, MED13, ITCH, NFE2L1, CTSB, CLIC4, ITGB5, CTBP2, ABL2, DNAJB6, CENPF, TFG, PJA2, ARHGAP21, NR3C1, FAM13A, TSC22D2, DSTN, TPM4, DDX41, OSBPL10, OPTN, PPP1R15A, CDC73, CEP250

Decreased expression (100):
IMMP2L NLGN1 MT2A GAPDH FMN1 LSAMP NRG3 HSPA5 TMSB10 VIM PTMA RPLP1 FRMD4A RPL23 SERPINE2 PGK1 TPT1 RPL35A RPLP2 RPL12 RPS24 RPS21 RPL32 FHIT ZBTB20
SMYD3 FTL RPS6 CALM2 RPL34 MT1X ST13 RPL38 EIF1 RPS23 TNNC1 PRELID2 RPS13 ANKRD1 SLC39A11 RPS16 NAP1L1 RPL37A LRMDA FUS IGF1R RPL31 CTNNB1 NUCKS1 HNRNPA2B1
ATRX RAD51B ICAM1 RPS29 GPHN RPL36A RPS19 MAGI3 EXOC4 SQSTM1 RPS12 RPL9 S100A9 DLG1 CHD6 BCAS3 PDE10A CDH13 RPS27A KCNQ5 HLA-B RPS14 RBMS3 TAS2R14 MYCBP2
RPLP0 RPL11 SBF2 PTPRM RPL26 EIF4G3 YWHAB RPL19 RPS8 CCND1 RPL27A HNRNPH1 GSTO1 SLC38A1 BRIP1 RPL5 CA8 IFI6 FAF1 RPL28 WDPCP PDE4D CTNNA2 NHSL1 RPL36

Gene set: Elagolix sodium_SK-MEL-2
Elagolix sodium perturbation in SK-MEL-2 cell line (Tahoe Therapeutics)
